CPD002 MCF7 24H-irinotecan hydrochloride trihydrate-10.0
Homo sapiens, Enrichr library LINCS L1000 Chem Pert

Set type: genes differentially expressed after treatment with a drug or compound
Resource: https://clue.io/

Up-regulated or higher (65):
ADAMTS7 APOE APRT ARHGAP28 ARID4A ATXN2L BHLHE40 BNC2 C1orf56 CA14 CAPG CDKN2D CNPPD1 CRYZ DDB2 DDX31 DSN1 DSTNP2 DUSP22 ECPAS ENDOU ENTPD4 EPHA3 GNL3L GOLPH3L
HPCAL1 HUNK IFT81 IGF2BP2 IGLV6-57 KLHL26 KNL1 LHCGR LOC100170939 LOC100499177 LOC339290 MARS1 MBD2 MBNL1 MLN MLNR NRL OTOF PIGF PIK3R3 PKLR PLPBP POLR1HASP PRPF18 PTPRC
RBMS1 SH3BP5 SHTN1 ZNF839 ZNF84 ZNF93 ZNHIT1 ZNRF4 ZP2 ZPBP ZRSR2 ZSCAN12 ZSCAN16 ZYX ZZEF1

Down-regulated or lower (142):
ABCC6 ABCC8 ABHD2 ACOT13 ACTB ADAM22 ADAM5 ALOX12 ALOX12B ALPK1 AMD1 AMH AMZ2 ANKHD1 ANKLE2 ANKRD27 ANKRD36BP2 ANPEP AP3S2 APAF1 APOE APPBP2 ARHGDIB ARHGEF40 ARL1
ARMC8 ASB1 ASIC2 ASRGL1 ATM ATP5MJ ATP6V1D BACH1 BAD BCKDHB BSPRY BTN3A1 BZW1 C2CD2 C6orf62 CASKIN2 CASP2 CCT8L2 CD47 CD84 CD86 CDC16 CDH18 CDHR1 CDKL5
CENPA CENPS CES3 CFLAR CHD7 CIC CLDN9 CLUL1 CNIH1 CNTLN COL5A1 COLEC11 CRYGA CRYGC CXCR3 CYB5B CYP2D6 DAXX DBN1 DCAKD DECR2 DEGS1 DLX4 DNPH1 DOCK6
DPY19L2P2 DUSP3 DYRK1B EED EIF1AX EIF4EBP1 EIF4G1 ELMO1 ERLIN1 FBRS FBXW7 FERMT2 FGF18 FGFR2 FRAT1 FRAT2 FUBP1 FXYD3 GABRG2 GAS7 GFI1B GNAS GORASP2 GPAA1 GPATCH3
GPLD1 GPR25 GPX7 GRK3 GTF2A1 GUCA2B GUCY1A2 H2AC8 H2AZ2 H2BC5 HADHA HROB IL1B KEAP1 KNOP1 LAGE3 LDAH LSR MYL9 NOP14-AS1 OXCT1 P2RY14 PAFAH1B3 POLE2 PSME2
PTPRC RBKS RETREG2 RFC2 RITA1 RPN1 SACK1E SGF29 STAT5B TFDP1 TIMM17B TIMM9 TMCO1 VAT1 WASF3 WASHC4 ZC2HC1C
